Organism: Homo sapiens
Source: Enrichr library Disease Perturbations from GEO
Set type: genes differentially expressed in disease samples or models against controls
Resource: http://www.ncbi.nlm.nih.gov/geo/

Up-regulated or higher (400):
BTG2, IMPDH1, ARPC1B, POLR2L, PTPN6, LOC100133951, CNN2, CD53, C1QB, YWHAB, MSN, RPS17, PGD, OS9, DAZAP2, EEF1G, DBI, LGALS9, CAPRIN1, CAPG, HNRNPA1, DAB2, ALCAM, HCLS1, ZFP36,
G6PD, CXCL10, PSMB2, HLA-DMA, ACOT7, ATF3, HLA-DMB, GM2A, RPLP1, SDC4, PPP2R1A, PSAP, TMBIM6, HSPA9, TNFAIP2, CD99, CD9, TRIP12, PFKP, LSP1, WARS1, PLPP3, ATP5F1C, NCF2, HLA-DQA1,
FTL, RING1, LMNA, HCK, COX8A, COPA, MT1G, RSU1, TXNRD1, RPL8, IFI30, CAPNS1, RPL36AL, RALBP1, FCGRT, TAGLN2, PSMD6, LAPTM5, PLK3, IST1, JOSD1, MTHFD2, ELOC, CYC1, ATP2A2,
ACSL1, TRAF1, ARPC2, TUBB, RRAGA, CD164, CD14, ITGB2, CYBB, RNASE6, ADGRE5, RER1, FGR, GMFB, CANX, ITGAM, CFL1, FABP4, AKR1A1, GUSB, YWHAZ, ARF1, M6PR, MYD88, COX4I1,
SARS1, RPL4, TMED10, PUF60, RPS3, LOC100133662, PTDSS1, ACTN1, F8A1, HPGD, HK3, PPP1R11, PI4KA, NCF1, APLP2, EGR2, MDH1, PDXDC1, H2AZ1, CD83, RPL14, SEC61B, YWHAQ, SLC4A2, ESD,
USP14, SSR4, SLC25A3, GLA, ATP6AP1, RPLP0, GCLM, RACK1, PSMC1, GLG1, LDLR, ANXA11, FBP1, TRAM1, EIF4H, HEXB, BCL2A1, RPN2, CD81, TNFRSF1A, VDAC1, ARF4, LASP1, RPS9, COL1A1,
CXCL9, CD68, EIF2S2, BECN1, FABP3, ITGAX, NEU1, GLRX, P4HB, ATP1B3, GAPDH, RPL31, ACTG1, EEF2, EIF3B, LEPROT, MAP2K2, PHB2, PCBP2, COX5A, LOC100133583, STAT5A, GPNMB, XRCC6, GBP1,
EIF4G2, ANXA5, RPS5, PARP4, TNIP1, S100A10, LYN, LTA4H, HLA-A, ATXN2L, IGF2R, APEX1, GSTM1, EIF1, PLOD1, AP2M1, RPL10A, GNAS, TSPO, MITF, ATP6V1E1, TCIRG1, MRC1, PSMA4, ATP5MC3,
CYBA, AGPAT2, ITGAE, LGMN, GNB1, NPC2, UGCG, MGST1, PABPC1, CLTC, HSPA5, CAP1, PABPC4, IRAK1, PSMD8, MT2A, PKM, PRKCD, CYP27A1, LIPA, A2M, RHEB, SNX17, ITGB1, IQGAP1,
UQCRC1, ANP32B, RAB31, ATP5F1A, IRF1, TRIP10, SNRPB, MCL1, ACOT2, MOB1A, CBFB, VASP, CSNK1D, ALAS1, VDAC2, ATP2B1, HMGA1, TTC1, GCHFR, CSF1, SPP1, SLC2A3, PTPN12, SDCBP, PSMB1,
GRK6, RNF10, NPM1, SLC11A1, CDC37, GSN, NMB, AP3S1, CD37, LAMP1, NCSTN, BCAP31, MMP19, STX4, MPP1, ALDH1A1, HYOU1, RHOG, ALOX5, PPP2R5A, FCGR1A, PLCB2, ZYX, RPL7A, FCER1G,
RHOA, RPL12, PSMA2, PCMT1, CD151, AKR1C3, KLF6, ACP5, PIEZO1, PDIA6, SHC1, FABP5P9, BZW1, NAMPT, S100A4, ITPK1, TGM2, PGAM1, CAPZA1, PPIB, THBD, ATP6V0C, RPL29P11, CA2, SLC9A1,
GPX3, AP2S1, PTGS2, GRN, TFRC, VAT1, RPS6KA1, GRB2, PLIN2, ACO2, IDH1, TNF, PEBP1, SMS, RBP4, EFR3A, PSMB6, SGK1, ATP5MC2, NONO, UQCRH, ATP6V1B2, ATP5F1B, UBE2L3, POLR2G,
CLIC1, LHFPL2, CCNI, MLEC, TGFBI, GARS1, DDX5, ENO1, LDHA, RPSA, MAPRE1, PLD3, ATP6V0B, HSPD1, PLEK, CD36, SLC25A5, S100A9, KYNU, UQCRFS1, PSMA3, CSF2, TIMP2, FN1, EIF3E,
LITAF, CTSD, ATP5PB, MGAT1, ARHGDIA, MANF, PCBP1, COMT, UBE2I, IFNGR2, LDHB, SLC25A6, SPCS2P4, RPS16, GLB1, PDXK, AP3D1, STOM, SERPINA1, LOC100133665, CSTB, PSMA5, ALDOA, PSMC2, ODC1,
C5AR1, PDLIM1, GSTT1, ATP1B1, SLC1A5, NUCLEOLIN, FUCA1, ANPEP, PIM1, SND1, ALOX5AP, MAP2K1, ATP6V1F, CAPN2, SLC3A2, GSTO1, HDLBP, TUFM, PLP2, CIRBP, PSMB4, EMP3, CSNK2B, PBX3, PSMA1

Down-regulated or lower (200):
ACO1 ADH1C ADH7 AKR1B1 AKR1C1 ALDH2 ALDH3A1 ANXA2 APOC1 APOE ARC ARSB ATOX1 BST2 C2 C3 C8B CAMP CCL20 CCL4 CCL5 CD24 CD74 CDKN1A CDS1
CEACAM6 CETN2 CFD CIB1 CKS2 CLTA CLU COX6B1 CRIP2 CST3 CSTA CTSC CTSH CTSL CXCL2 CXCL8 CYP2B6 CYP2F1 CYP4B1 DDR1 DEFB1 DNAJB1 DUSP1 DUSP2 DYNLL1
EIF4A3 ELF3 FOS FTH1 FXYD3 G0S2 GADD45A GLUL GPX1 GPX2 GSTA1 GSTA2 GSTP1 H19 H2AC18 H3P6 HLA-DQB1 HLA-DQB2 HLA-DRA HLA-DRB5 HLA-E HMGN3 HPR HSP90AA1 HSP90AB1
HSPA1B HSPA2 HSPA6 HSPB1 HSPH1 IER2 IER3 IFI27 IFI44 IFIT3 IFITM3 IGFBP2 IL1B IL1RN IRF7 ISG15 ISG20 ITGAL KRT18 KRT19 KRT5 KRT8 KRT83 LCN2 LGALS3
LOC100133842 LOC728830 LY6E LYZ MMP1 MMP10 MMP9 MSMB MT1H MT1M MUC5AC MUC5B MX1 NACA NFKBIA NXF1 OAS1 OAZ1 PFN2 PKP2 PLAU PLAUR PPIA PRDX1 PSMB9
PSME2 PTPRF QSOX1 RAB13 RGS2 RNASE2 RPL11 RPL13 RPL13A RPL21P46 RPL23AP82 RPL24 RPL27A RPL28 RPL32 RPL34 RPL35 RPL36A RPL37A RPL38 RPL39 RPL41 RPL9 RPLP2 RPS11
RPS15A RPS18 RPS19 RPS21 RPS23 RPS24 RPS27 RPS27A RPS27AP16 RPS29 RPS3A RPS6 RRAD S100A11 S100P SCGB1A1 SCNN1A SECTM1 SELENOW SELPLG SEMA4D SERPINB2 SERPINB3 SERPINF1 SERPING1
SIX1 SLPI SOD2 SORL1 SPINT2 SQSTM1 SRGN SRI SRSF3 TACSTD2 TFF3 TMSB10 TMSB4X TNFAIP3 TNFAIP6 TPT1 TSPAN3 TSPAN8 TUBA1A TXN TXNIP UBA52 UCP2 VIM WFDC2

Gene list: COPD - Chronic obstructive pulmonary disease C0024117 human GSE3212 sample 196
Study: GSE3212
